Organism: Homo sapiens
Source: Enrichr library LINCS L1000 Chem Pert
Set type: genes differentially expressed after treatment with a drug or compound
Resource: https://clue.io/

Up-regulated or higher (75):
ABCC8, ADCY2, ADH5, AGL, AKAP13, AMACR, AOX1, APOE, ASRGL1, ATP6V0E1, BCAT2, BTF3P11, BTN3A2, C2CD5, CBLL1, CDC14B, CDH3, CEP76, CFAP68, COMMD8, CPD, CREM, CUL5, CYP2E1, CYP2W1,
DAPK1, DCAF10, DCAF6, DNAJB4, DRD2, DYNC1LI2, DYNC2LI1, EI24, ENPP1, EPS8, FBXO11, FRMPD1, FRZB, GABRA6, GAPDH, GNL3L, GREM2, GRID2, HNRNPH2, HUNK, HUS1, IDUA, IGHM, IGLV6-57, IL17RC,
IMPDH1, IPO7, ITCH, JUN, LDLRAP1, LMO4, MAIP1, MRM2, PCM1, PNP, POU3F2, PPARG, PWP1, RAD50, SLC25A13, SNCA, STK10, TADA3, TAF1A, TAX1BP1, TBC1D1, TCTA, TMEM230, TRIM13, UCP3

Down-regulated or lower (74):
ACOT13, ACTB, ACTR5, ADAM5, ADGRE3, ADRB2, ALOX12, ALOX12B, AMD1, ANO10, APAF1, ARL1, ATP8B4, BACH1, BCL6, CA12, CADM4, CBFA2T2, CD47, CD86, CDC16, CDH18, CDK10, CENPA, CES3,
CLPX, CNOT4, CNTLN, COL5A1, COX5B, CR2, CYP2C9, DAXX, DBN1, DCAKD, DEGS1, DLX4, DNAJC1, DNAJC9, DR1, DUSP3, ECEL1, EED, EGFR, EIF4EBP1, FLJ11292, FOLH1, FXYD3, GABPB1, GAS7,
GMNN, GNAS, GPLD1, GPX7, GUCY1A2, H2AC4, H2AC6, IFNA2, MYL9, NENF, NOTCH1, PSME2, PTPRC, SACK1E, SATB1, SLC37A4, SMC4, STAT5B, TFDP1, TIMM17B, TOR1A, TRAM2, WASF3, ZNF821

Set: CPC006 MCF7 24H-fk506-22.2
